Organism: Homo sapiens
Source: Harmonizome dataset Carcinogenome Chemical Perturbation Carcinogenicity Signatures
Set type: small molecule perturbation
Association: gene-small molecule perturbation associations by differential expression of gene following small molecule perturbation
Measurement: gene expression by L1000 assay

Increased expression (22):
HMGA2, LCN2, IGFBP3, BMP4, KIF5C, CASP10, SCRN1, PIGB, KNTC1, NLRP4, BAMBI, FAT1, ITGB5, PDZK1IP1, IL13RA1, IRF2, TMEM50A, NIF3L1, TNFRSF1A, RNPEP, ZMIZ1, DUOX2

Decreased expression (35):
- RPS4Y1 (ribosomal protein S4 Y-linked 1)
- EZH2 (enhancer of zeste 2 polycomb repressive complex 2 subunit)
- MACF1 (microtubule actin crosslinking factor 1)
- FASTKD5 (FASTK mitochondrial RNA regulator 5)
- HSPA4L (heat shock protein family A (Hsp70) member 4 like)
- B4GAT1 (beta-1,4-glucuronyltransferase 1)
- GP1BA (glycoprotein Ib platelet subunit alpha)
- PPP2R3C (protein phosphatase 2 regulatory subunit B''gamma)
- CPSF4 (cleavage and polyadenylation specific factor 4)
- PGM1 (phosphoglucomutase 1)
- ZSCAN5A (zinc finger and SCAN domain containing 5A)
- GALNS (galactosamine (N-acetyl)-6-sulfatase)
- POLR2H (RNA polymerase II, I and III subunit H)
- LAP3 (leucine aminopeptidase 3)
- NELFE (negative elongation factor complex member E)
- IFT46 (intraflagellar transport 46)
- POMT2 (protein O-mannosyltransferase 2)
- TFRC (transferrin receptor)
- CDK7 (cyclin dependent kinase 7)
- GFOD1 (Gfo/Idh/MocA-like oxidoreductase domain containing 1)
- NMD3 (NMD3 ribosome export adaptor)
- SLC31A1 (solute carrier family 31 member 1)
- MPC2 (mitochondrial pyruvate carrier 2)
- IFT88 (intraflagellar transport 88)
- BUD31 (BUD31 spliceosome associated protein)
- PHGDH (phosphoglycerate dehydrogenase)
- BCL2A1 (BCL2 related protein A1)
- NXT1 (nuclear transport factor 2 like export factor 1)
- PRKAA2 (protein kinase AMP-activated catalytic subunit alpha 2)
- EFCAB6 (EF-hand calcium binding domain 6)
- CCDC86 (coiled-coil domain containing 86)
- DNAH7 (dynein axonemal heavy chain 7)
- BNIP3 (BCL2 interacting protein 3)
- BNIP1 (BCL2 interacting protein 1)
- ABCB6 (ATP binding cassette subfamily B member 6 (LAN blood group))

Gene list: CRCGN015_HEPG2_48H:G18
sirolimus 1.11 um perturbation at 48 h in HEPG2 (Carcinogenome)
